Organism: Homo sapiens
Source: Enrichr library LINCS L1000 Chem Pert
Set type: genes differentially expressed after treatment with a drug or compound
Resource: https://clue.io/

Up-regulated or higher (158):
LOC220594, DDIT3, LCP1, SERTAD2, TYROBP, PLPP3, ARID4B, CX3CR1, ATP1B1, GADD45B, PMAIP1, H1-2, WBP2, NCF2, H2BC12, RIOK3, GADD45A, BMP2, SOX4, IFIH1, ZNF292, ZBTB43, ZNF24, SOD2, SLC31A2,
LPIN2, ITGAM, EGR1, KLHL24, H2AC6, CXCL2, PAN2, KHDRBS1, SLC2A1, BHLHE41, HILPDA, PEG3, NRIP1, EFNB2, ABHD4, KDM3A, GATA3, SLC30A1, IFI27, ADM, ACKR3, CHIC2, S100P, CFB, SRSF11,
NFKBIA, HBP1, H4C8, ISG15, NUPR1, VNN1, RFTN1, HMOX1, VEGFA, BCL3, CHI3L1, EPHA3, RGCC, FCGRT, F13A1, ICAM1, RASGRP1, ATXN1, EFNA1, NPC1, RRAGC, PDGFRA, HRH1, TMEM45A, BAMBI,
ABCA5, USP6, OPTN, PPP1R15A, POLI, VCAM1, XBP1, VPS13B, HLA-DQA1, TBX3, SOX9, PPP2R1B, LAPTM5, PPM1D, RELB, KDM5B, NFKB2, DNAJB9, GSE1, MED13, GEM, JUNB, H2BC5, HSPA6, MAP1LC3B,
PDZD2, COL8A2, RORA, SAT1, SIRT1, CADM1, MMP13, DNAJB2, BNIP3L, DEPP1, USP18, APPBP2, PTN, TNFAIP3, ID2, TSC22D3, DUSP1, SQSTM1, SPAG9, HERC5, IFRD1, COL9A2, NDRG1, ZNF451, WASHC3,
CYP1A1, GABARAPL1, CD163, IGFBP3, SLC2A3, TFE3, RNMT, MYO6, NR1D2, JADE3, TUT7, TNIP1, PCSK5, RLF, H2BC12L, COMP, CDKN1A, RB1CC1, IRS2, ANKRD10, MOXD1, MAPT, STAB1, RYBP, ATF3,
LRRC15, BIRC3, ISG20, AIF1, BTG1, TCF4, HIVEP1, PELI1

Down-regulated or lower (107):
SCARB1, SEPHS1, CCNA2, POLE2, GOLM1, MTA1, SERPINE2, CYCS, GOT2, MCM3, MYCBP, TYMS, BDH1, MYC, RRS1, SKAP2, ELOVL6, ALDH1A1, NME4, SFRP1, S100A10, SVIL, TUSC3, WDR77, C1QBP,
MCAM, PHB2, FHL1, HOXA5, VSNL1, STMN1, TTLL12, SRM, EVL, MAT2A, MCM4, CCND1, SLC39A8, SKP2, TBL1X, TGFBR2, OLFM4, STARD7, RPIA, LMNB1, ALDH1A3, NET1, AMD1, NOLC1, ASPH,
SLC7A1, CEACAM1, VIM, EIF5A, LBR, OAT, TBC1D4, TMEM97, EDNRB, FABP5, TRIP13, SLC25A15, CSE1L, DDIT4, TFDP1, CYP4B1, CD81, TUBB4B, CALM1, HNMT, MAD2L1, COL3A1, ITGA6, STUB1, ZDHHC6,
PAK4, TMX1, NETO2, SLIT2, RPS11, S100A2, ANXA1, CALD1, GPD1L, EIF2S3, CTSC, PFAS, RRM2, AKR1B1, NFIB, SORD, CORO1C, TFRC, PDLIM3, HNRNPAB, SET, DES, IFRD2, DIMT1, MPZL2,
SLC19A1, JADE2, LDHB, UCHL5, PSAT1, HSPD1, UBE3C

Gene list: LJP006 MCF10A 24H-QL-XII-47-10
